Armodafinil
Homo sapiens, Enrichr library LINCS L1000 Chem Pert Consensus Sigs

Set type: genes differentially expressed after treatment with a drug or compound
Resource: https://maayanlab.cloud/sigcom-lincs/#/Download

Up-regulated or higher (245):
A2M, ABCA2, ACADL, ACTA1, ADGRG2, ADGRG6, ADGRL2, AGRN, ALCAM, ALDH1A1, ANPEP, ANXA10, AOX1, APOD, APOE, AQP3, ARHGDIB, ARHGEF10, ARMCX1, ARNT2, ASPM, ATP2A3, ATP5F1D, AXL, BAD,
BGN, BICC1, BLNK, BMP4, C1QA, C1QB, C2CD5, C7, CA2, CALR, CAMK2N1, CAPN6, CARD10, CASD1, CASP2, CAV1, CAV2, CCDC198, CCDC68, CCDC91, CCL19, CCN2, CD40, CDC20, CDC25B,
CDH2, CFH, CHGB, CHIC2, CLDN10, CMAS, CNOT3, COL4A2, COL4A3, CRYBG1, CSF1R, CSRP3, CXCL12, CXCL2, CXCL6, DENND1B, DIXDC1, DLK1, DNM3, DPY19L4, DZIP1, EEF1A2, EGR2, EIF5A, ENPP2,
EPS8L2, ETNK1, EXT1, F2R, F2RL1, FA2H, FABP5, FADS3, FANCL, FBN2, FGFR1, FHL1, FHOD3, FSCN1, FXYD2, FXYD5, GALNT6, GAS6, GLCE, GNAI1, GNE, GOLT1B, GPRC5C, GRB14, GYS1,
HHEX, HOXC10, HOXC6, HSPA2, HSPA8, IFNGR1, IFRD2, IGF2BP3, IGFBP4, IL18, IL1R2, IL32, INTS13, ISYNA1, KCNJ16, KCNK3, KDELR1, KLHL41, KMT2A, KRT18, L1CAM, LAMP5, LGALS1, LGR4, LITAF,
LMNB2, LPAR1, LSM5, LY6E, LYZ, MAT2A, MATN2, MB, MCM5, MDFIC, ME1, MGLL, MMP7, MRPS35, MT1E, MT1F, MT1H, MT1HL1, MT1X, MUC5B, MYBPC1, MYL1, MYOT, NBEA, NCAM1,
NEFH, NEFM, NELL2, NES, NLRP2, NMU, NNMT, NPIPB3, NPTX2, NR2F2, NRP1, NUSAP1, OLFM1, P2RX5, PAPSS2, PCSK1N, PCSK6, PDE8A, PDGFC, PDLIM5, PFKL, PHLDA1, PIK3C2B, PIP, PLIN2,
PLSCR4, PLXNB2, PNKP, POLG2, PPP2R3A, PSIP1, PXDN, PYROXD1, RABAC1, RABEP2, RAMP3, RASSF2, RBM26, RET, RFTN1, RGS13, RGS5, RRM2, RTN2, RUFY3, SACS, SAMD4A, SCNN1A, SDC4, SERPINA5,
SFRP1, SH2B2, SIRT3, SLC39A8, SLC3A1, SLIT2, SMC1A, SNAP25, SPARCL1, SPRED2, SSR3, ST6GAL1, STAR, STMN2, SUB1, SYT1, TAGLN, TBC1D4, TFF1, TFPI, TGFA, TGFB1, TGFBR2, TGM2, THBS1,
THSD7A, TIMM9, TIMP1, TM9SF3, TMEM176B, TMSB15A, TNNT1, TPBG, TRAPPC2, TRIM28, TSPAN13, TXNDC9, VAMP1, VASH1, WASF1, WASHC4, ZBED2, ZMYM1, ZNF329, ZYX

Down-regulated or lower (249):
WIPF2, TYR, RALB, FCGR3B, KDM5D, XBP1, PPP1R11, ODC1, ZBTB18, OLFM4, YRDC, MICAL2, MPP1, CHI3L1, SERPINA1, SRP9, LCN2, PI3, S100A8, FPR1, KRT17, REG3A, MED1, TMPRSS4, EIF4EBP2,
CETN2, IRS2, HLA-DRA, ALDH6A1, MAPK6, LRIG1, LEF1, GNA15, MAGEA10, MMP1, ANXA11, STAM, DPEP2, DPH2, FAM117A, RNASE2, TUBB2A, DSTN, IFI44L, FKBP11, PDZRN3, BTN3A3, IL1RN, CFB, ENAH,
E2F2, LRRC17, FCGR2C, RRS1, PMEPA1, S100A9, DYNC1I1, SAT1, LZTS3, RNASE6, LGR5, CRYL1, BTG2, ISG15, SLC26A2, LYST, GJB1, P4HA1, TREM1, LCP1, TSC22D1, MAP1B, PTGS2, SLC39A4, LMCD1,
RGS1, FGR, SPON1, PLBD1, DCT, GDE1, MCCC2, IDH1, CCND1, HSP90AA1, UCHL1, REG1A, TENT5A, RPS6KA5, CHPT1, CLDN4, ACSL5, DDX3Y, DCN, PMEL, ITGB7, CHMP4A, BAMBI, CTSK, DSP,
SLC45A2, GADD45A, HLA-DRB1, MAGEA3, CCDC6, CDKN1A, AMDHD2, FMOD, DRC9, LIF, EGFL6, RNF167, SPINK1, PLAT, RNASE1, MAFB, VTCN1, BPHL, S100A2, SPP1, PHF10, SLC14A1, GLO1, ADRB2, ATP2B4,
KLF4, UPK1A, PPM1H, RC3H2, TPSAB1, MYCL, PRKCH, MID1, PRAME, LOX, C1QTNF3, CDK2AP1, ALOX5AP, SORT1, MX1, DEPP1, USP18, MAGEA12, ADD3, HNMT, DLX5, GNAS, CD86, SELL, RUBCNL,
ATF3, SLC25A14, MAGEA6, GJA1, SFRP4, MYB, TESMIN, IL7R, TLR4, BTN3A1, PRDX4, CIAO3, CX3CR1, CPA3, S100A12, MXI1, TNFAIP3, GFAP, FOLR1, NINJ2, CEACAM6, IDE, C2, TMOD1, EYA2,
EIF1AY, ADAMTS1, LAPTM4B, CXADR, MNDA, FOXG1, LMO3, FLOT1, GDF15, CTSV, VAMP7, ZBTB38, APOA4, CSGALNACT1, KLK11, SLC1A4, AP1S2, ENTPD3, CD99, ALDH5A1, TPSB2, RSAD2, STK26, UBE2H, MMP11,
ZDHHC11, FBXL12, TDRD7, CREB1, TTR, OAS2, HEXB, KIF5B, PSMF1, JAG1, RPS4Y1, GLRX5, ALDH3A2, CD55, ELOVL5, ESRP1, CD300A, ALOX5, ACOT13, IL13RA2, FOSB, IGFBP2, CAPN3, CYP4B1, PARP8,
KLF2, IKZF1, PIR, RANBP9, VCAN, HEY1, COL5A2, TPD52, NUPR1, TM4SF1, TOB1, NRN1, GEM, CEBPB, EPHA4, WIPI1, KLK10, ARID5B, LRRC15, PLEKHB1, COL9A2, MX2, DVL3, CARMIL1
